# Identification Sin3B Regulated Hscs GSE83218 1

Organism: Mus musculus
Source: Enrichr library RNAseq Automatic GEO Signatures Mouse
Set type: genes differentially expressed between conditions of a GEO RNA-seq study

Up-regulated or higher (250):
Abce1, Acad11, Add2, Adhfe1, Adk, Ak6, Alad, Amd-ps3, Ankrd27, Anp32e, Api5, Aqp9, Asb8, Asf1b, Atp1b2, Atp6v1d, Aurkb, Bank1, Bbs12, BC055324, Bcl6b, Brd7, Brix1, Bub1b, Bzw1,
C1s1, Ca1, Ca3, Cab39l, Capza1, Casp3, Cat, Ccnb2, Ccpg1, Cct2, Cd209f, Cdc123, Cdc23, Cdc6, Cdca8, Ces2c, Ces2g, Cfap57, Chil5, Clec4d, Clp1, Coa5, Commd10, Copa, Cops3,
Copz1, Crbn, Crcp, Cyth3, Dck, Ddx1, Ddx10, Ddx39a, Dhx38, Dnajc11, Dnajc8, Dnttip2, E2f8, Eif2s1, Eif2s3x, Eif3g, Eif4e, Elovl5, Enpp4, Enpp5, F2r, Farsa, Fastkd2, Fastkd5, Fen1,
Fsaf1, Gata1, Gatb, Gbp10, Gbp3, Gdf3, Gemin6, Gimap4, Glb1l, Gm10171, Gm12185, Gm12250, Gm13772, Gm15387, Gm15801, Gm4202, Gm8783, Gna14, Gnl2, Golm1, Golt1b, Gosr2, Gtse1, Hadhb, Hbs1l,
Hspa14, Idh3a, Ifit1, Ifit1bl1, Ifit3, Ifit3b, Igfals, Ighv1-63, Ighv1-81, Igkj4, Igkv16-104, Igkv4-61, Igtp, Iigp1, Il31ra, Immt, Ints4, Irgm2, Itgb2, Jchain, Kif20a, Klhl18, Kpna2, Lap3, Las1l,
Lbhd1, Leo1, Lsm3, M6pr, Mansc1, Mapre1, Mcm10, Mcm3, Mdh2, Meiob, Metap2, Mfsd2b, Mns1, Mrpl16, Mrpl22, Mrpl44, Mrpl50, Mrps31, Msn, Mt1, Mt2, Mtbp, Mthfd2, Naa35, Ncaph,
Drg1, Ndufa10, Necap2, Nherf4, Nifk, Noc4l, Nol10, Nubp2, Nup107, Opa1, Orc6, Otud6b, Pa2g4, Pacsin1, Pbk, Pdhb, Pgm1, Pheta2, Phf11d, Pklr, Plch1, Plk1, Ccn3, Pmpca, Pole3,
Polr2b, Ppat, Ppid, Ppp2r1b, Ppp2r5c, Pramel12, Prdx3, Prkab1, Psat1, Psen1, Psmb7, Rab11b-ps2, Rab7, Rad51ap1, Radx, Rars1, Recql, Riok1, Rpa1, Rpn1, Rrm1, Rsl24d1, Scly, Sec22a, Septin2,
Serpini1, Setdb2, Sh2d4a, Skic8, Skp2, Slc11a2, Slc14a1, Slc25a35, Slc31a1, Smim1, Snap23, Snu13, Xdh, Spcs3, Spon2, Stat1, Stt3a, Supt4a, Sva, Taldo1, Tars1, Tdp1, Tgtp1, Tgtp2, Thnsl1,
Thumpd1, Timm17a, Tmtc1, Tnfaip8l2, Tomm22, Tomm5, Top3a, Tpp1, Tpx2, Trib2, Trnt1, Uchl3, Umps, Usb1, Utp4, Vma22, Vps26a, Vps35, Wars1, Wdfy1, Wdr12, Wdr3, Wdr48, Xpnpep1, Zmpste24

Down-regulated or lower (250):
Aire, Arhgap31, Diaph2, Ccdc60, Ankrd17, Hook1, Nrk, Gramd1a, Hip1r, Adam11, Arhgef40, Prkch, Nav1, Ugt8a, Cbx6, Saa3, Catsperg1, Rev3l, Caskin2, Gm2316, Sin3b, Kmt5b, Mef2a, Shtn1, Furin,
Gm7206, Aldoc, Qser1, Sp1, Chd4, Sdc2, Muc5b, Gm20605, Srgap3, Npepl1, Prmt3, Reep1, Mdga1, Ctu2, Hdgfl3, Castor2, Fads2, Pdzd4, Rhobtb3, Dsc2, Mmp15, Myo5a, Iglv1, Ccnl2, Pcp4l1,
Atp2b4, Fgfr1, Ap2a1, Zfhx2, Ppp2r2a, Ndrg1, H2-Q5, Tmed7, Tie1, Lenep, Kdr, Arhgef28, Prrc2a, Cop1, Chd6, Stox2, Ccni, Chd3, Kcnd3, Dcaf12l1, Smurf2, AC152063.15, Akap7, Gm10110, Zswim8,
Cbx2, Igkv4-57-1, Med12l, Map4k4, Paqr5, Npdc1, Igkv8-27, Zfp36l2, H2-Q6, Elmo3, Igkv1-117, Bicral, Pcdh7, Tcf12, Marcksl1, Glud1, Zfp185, Shroom1, BC034090, Baz2a, Prkci, Camkk2, Zfp532, Tmem191, Rai1,
Arhgap32, Sesn3, Gm12033, Trio, Runx1, Fam193b, Bri3bp, Parp4, Zfand5, Cic, Mlxip, Smtn, Frmd4a, Gm9742, Tmc7, Med13, Myo6, Cx3cl1, Cpxm1, Npnt, Dst, Gnaz, Tsc22d4, Rock2, Bex1,
Tjp1, Gm11662, Nudt4, Cnot6, Syne3, P2ry2, Tcaf2, Rbpjl, Ago3, H3f3c, Apoo-ps, Alcam, Sfpq, Bmi1, Plekhg6, Zfp429, Nfe2l3, Treml2, Ncor2, Spon1, Fkbp10, Ehmt2, Dock7, Bpnt2, Dmxl2,
Pip5k1c, Wee1, Strap, Nsmaf, Trim2, Strn3, Nsg1, Pde6a, Leng8, Mpdz, Klk8, Tpm2, Rnf169, Rtl6, Etl4, Col11a2, Wnk3, Cr2, Ttc14, Csnk1g2, Adam15, Tle2, Nfxl1, Slc25a23, Rasal3,
Srsf6, Rhod, Hnrnph1, B3galnt1, Zyx, Sox4, Zfp618, Ero1a, Nynrin, Tcaf1, Cep350, Dock11, Gm9923, Dach1, Rbm38, Fkbp9, Iqgap2, Cd151, Mink1, Slco3a1, Kif21a, Fbxo21, Nfic, Gm12854, Ylpm1,
Fbxl3, Iglc1, Zfp105, Hnrnpa3, Fmn2, Plppr3, Pde4dip, R3hdm2, Kif21b, Mmp2, Numa1, Osbpl5, Slc25a37, Plekhh1, Gm3739, Tbc1d16, Ube2e2, Plcb2, Ankrd11, Gm4735, Cables1, Sfrp1, Ncam1, Mfsd6, Tbata,
Rif1, Gpr45, Ythdc1, Agtr1a, Btbd19, Zfp30, Wnk1, Tut4, Zfp473, Marcks, Aldh1a1, Tle3, GM20721, Gclc, Ppp4r3a, Abr, Mapkbp1, Glcci1, Mast3, Fgd5, Fam20c, Ahcyl, Brpf1, Tmem47, Gm11225

Study: GSE83218
